CPC006 PL21 6H-l-690,488-10.0
Homo sapiens, Enrichr library LINCS L1000 Chem Pert

Set type: genes differentially expressed after treatment with a drug or compound
Resource: https://clue.io/

Up-regulated or higher (89):
NKAPD1, GPATCH1, AASS, SRC, DPT, ATP2B2, C5, ABCA4, CAPRIN1, LAMA3, SPPL2B, CNTN1, SERPINB3, FUT1, GDI2, ESR1, AIMP1, LIMCH1, BMP2K, NOP14-AS1, BIRC2, IGFBP1, PLP2, GRN, APEH,
EPS8L2, APOBEC3G, SLC30A10, RSRP1, PPP1R14B, RIMS2, MAU2, EPS15, MYO10, TRIM13, HLA-DRA, PPID, BRD3OS, CD163, MS4A12, ADH5, BTBD2, IFI44L, RFX1, HLF, CREBL2, ENPP1, CDC14B, RFPL2, EDDM3B,
TBC1D1, MNAT1, FLJ42627, SLC29A1, TMEM230, CLIP1, GULP1, RPA2, AK2, DNMT3L, NQO2, ACAD8, PLXDC1, CUL9, SRPK3, HNRNPL, DBH, BCAT1, ARID5B, OGT, SPINK2, SLC2A6, GTF2H3, ABCA1, RNASEH2A,
DNAI2, CEND1, PLSCR2, RRP1B, ADARB1, CNOT3, DHRS12, HLTF, APMAP, NMT1, AHNAK, WASHC3, L1CAM, LDB3

Down-regulated or lower (53):
ZC2HC1C, CACNB1, GPATCH3, CREM, RPIA, DCTN5, ERAP1, CACYBP, GATA2, CLDN18, CHD8, ASMT, ATP2A3, EHD3, GABRR2, TBC1D31, ALDH7A1, B4GALT1, EID1, CBLB, LSR, CAPNS1, CAPRIN1, IFT74, DDR2,
PSMB10, C2CD2, ALDH3A2, OXCT1, CALML5, ATP8B2, CDC14B, ADA, ECEL1, FGFR4, COPZ1, BABAM2, BEND5, CEP85, ZNF862, KIF20A, L1CAM, ANK2, CTTN, FOXG1, COL19A1, CDK10, RPA3, ALOX5AP, GFI1B,
DICER1, DBP, PPP1R17
